# MCF7 TUBASTATIN A HCL 10NM 24H

Organism: Homo sapiens
Source: Enrichr library Sciplex Drug Perturbation Signatures 2025
Set type: genes differentially expressed after treatment with a drug or compound
Resource: https://jaspar.elixir.no/

Up-regulated or higher (498):
AAK1, ABTB2, ACER2, ADGRG6, ADNP, AFG2A, AGO3, AGPAT3, AHNAK, AKAP13, ANAPC5, ANK3, ANKRD11, ANKRD17, ANKRD26, ANKRD28, ANKRD50, ANO6, AP4E1, APOD, AREG, ARFGEF1, ARHGAP12, ARHGAP5, ARID5B,
ARIH1, ARSD, ASAP1, ATAD2, ATAD5, ATP2B1, ATP2C1, ATP9A, B4GALT1, BABAM2, BARD1, BASP1, BAZ1A, BAZ2B, BBX, BCKDHB, BCL2, BCL2L1, BCR, BPNT2, BPTF, BRD4, BRF1, BRIP1, BTBD9,
BTF3L4, C2CD5, CADM1, CALM2, CAMTA1, CAND1, CARM1, CASK, CASP8AP2, CBFB, CCDC149, CCDC7, CCDC85B, CCND1, CDC42BPA, CDH18, CDPF1, CDV3, CENPB, CENPN, CENPP, CENPU, CEP192, CERS2, CGN,
CHD4, CLIP1, CLOCK, CMSS1, CNNM2, CNST, COG7, COL4A5, COX7A2, CPEB2, CPEB3, CPSF2, CRK, CSDE1, CST3, CTBP2, CTDSPL, CTNNA1, CTNND2, CTSB, CUL2, CXXC5, CYP24A1, CYRIB, DCAF5,
DDHD1, DDI2, DDOST, DDX54, DEAF1, DEK, DGKH, DHTKD1, DHX40, DIO2, DIP2B, DIP2C, DNAAF3, DNAJC2, DNAJC5, DOCK1, DSPP, DSTYK, DTNBP1, DUSP16, ECE1, EEIG2, EGR3, EIF4H, ELP2,
EML4, EMP2, ENO1, EPB41L1, EPHA4, EPHA6, EPN2, EPS15, ERBB3, ERRFI1, EVL, FAF1, FAF2, FAM133B, FANCC, FANCL, FBXO28, FHIT, FLNB, FOCAD, FOXA1, FOXO3, FREM2, FTH1, FUBP3,
FUS, FUT8, FZR1, GABPB1, GALNT6, GAPVD1, GATA3, GATAD2A, GLB1, GOLM2, GOLPH3, GPD2, GPHN, GPRC5A, GSK3B, GTF2F2, H1-10, H2AJ, H2AZ1, H2AZ2, HDAC9, HEATR6, HECW2, HIF1A, HMCN1,
HNRNPC, HNRNPU, HPCAL1, HRNR, HSP90B1, IFT88, IGFBP5, IGSF1, INPP4B, INSR, IPO7, IQANK1, IRX3, ITGB4, ITGB5, ITPKC, IWS1, JAK2, JUND, KALRN, KAT7, KCNH8, KCTD20, KHSRP, KIDINS220,
KIF22, KLF6, KRABD5, KRT8, KTN1, LAMA5, LAMP2, LAMTOR1, LARP4B, LATS2, LCOR, LNX2, LOC102724023, LONRF2, LPP, LRBA, LRCH1, LRRFIP1, LSG1, LSM14A, LSM14B, LYPD6, MACC1, MAGI3, MALRD1,
MAN2A1, MAP3K14, MAP3K3, MAP4, MAPK9, MAST4, MAVS, MCC, MDM2, MED14, MELK, MGP, MIDEAS, MLEC, MLH3, MOSMO, MRPL13, MRTFA, MSI2, MUC16, MXD1, MYBL1, MYO1D, MYO5C, MYO9A,
N4BP2, N4BP3, NAA50, NAALADL2, NCAM2, NCKAP5, NCOA4, NEBL, NECAB1, NEDD9, NELFCD, NFATC2IP, NFE2L2, NFX1, NHP2, NKAIN1, NLN, NPEPPS, NPM1, NPNT, NR1D2, NSD1, NSD2, NT5C3A, NT5DC1,
NUCKS1, NVL, OSBPL8, PABPC1, PAN3, PARD3, PARD6B, PARK7, PCDH9, PCED1B, PCNX2, PCSK6, PCYT1A, PDAP1, PDCD7, PDIA3, PDPR, PDZD8, PERP, PEX13, PFDN4, PFKFB3, PGCKA1, PHPT1, PIK3C2A,
PIK3R1, PITPNC1, PLBD2, PLOD2, PMEPA1, POGZ, POLD3, POLG2, POLR1A, POLR2B, POLR2L, PPIB, PPIL2, PPIL4, PPIP5K2, PPL, PPM1D, PRICKLE2, PRIM2, PRKCA, PRKDC, PRLR, PROC, PRPF6, PRPF8,
PSD3, PTBP3, PTPN12, PTPRE, PTPRK, PUM1, PURA, QPCTL, R3HDM1, RAB10, RAB30, RABL6, RALGAPA1, RANBP10, RAPH1, RASSF8, RB1, RBL1, RBM47, RBMS1, REV1, RFWD3, RGS6, RHOD, RMND5B,
RNF103-CHMP3, RNF149, RNF213, RNF216, RNPS1, ROCK1, RPL14, RPL15, RPL18, RPL22, RPL36, RPL5, RPL7A, RPLP0, RPLP1, RPS18, RPS2, RPS21, RPS28, RPS4X, RPS5, RPS8, RRM2B, RTCB, RTRAF,
SAE1, SAR1A, SCAF11, SCARB2, SCCPDH, SDK1, SEC13, SEMA3B, SEMA3C, SERBP1, SERPINE1, SESTD1, SET, SETD2, SEZ6L2, SF3B3, SH3D19, SHLD2, SIL1, SLAIN2, SLC11A2, SLC25A1, SLC25A25, SLC30A5, SLC35D1,
SLC6A4, SLC75A1, SLC7A2, SLF2, SMARCC1, SMC1A, SNX4, SOBP, SOX4, SPAST, SPG7, SPPL2A, SRGAP1, SRGAP2C, SRSF3, SRSF4, SSR1, SSR2, ST8SIA4, STC2, STK4, STON2, STT3B, SUCO, SUPT6H,
SYAP1, SYDE2, SYNCRIP, SYNE2, SYNJ2BP, SYTL2, TANC1, TAPBP, TBC1D9B, TBX2, TCF3, TCF7L1, TENM3, TET1, TET3, TFDP2, TFF1, TFRC, TGOLN2, THOC7, TJP1, TLK2, TMBIM6, TMEM131, TMEM150C,
TMEM248, TMEM64, TMOD3, TNFAIP8, TPM1, TPM4, TPR, TRIM24, TRIO, TRIQK, TRPC4AP, TSEN2, TSPAN12, TTLL12, TUBD1, TUFT1, TXNDC12, TXNIP, TXNRD1, UBA52, UBE3A, UBL4A, UFL1, USP34, USP54,
USP8, VCL, VMP1, VPS13D, VPS45, VPS72, VRK2, VSIG10, VWA8, WDR33, WDR4, WWC2, XPO1, YME1L1, YWHAZ, YY1, ZFR, ZFYVE1, ZKSCAN1, ZNF106, ZNF217, ZNF251, ZNF609

Down-regulated or lower (499):
TM7SF2, DIS3L2, MTCH2, TPI1, LTAP1, AFTPH, FRMD5, PTP4A2, CNOT4, RSRC1, ZMPSTE24, ASPM, PBLD, ZC3HAV1, ACSL3, RAD21, VCP, SMYD3, RAB2A, TCF12, TUFM, N4BP2L2, GCN1, NAP1L4, MBTPS1,
PPHLN1, PDSS2, CNOT1, ATXN1, MCU, TANC2, IGF2R, RPS6KB1, ZZZ3, EPC1, CUL5, PTRH2, STX6, DHCR7, PPP6R2, EGFL7, ARID1A, YWHAE, KIF4A, STUB1, CPLANE1, SAP130, SPTLC2, TRMT112, ATP6AP1,
PPDPF, SMAD3, VOPP1, GNA14, STAT1, GATAD2B, SLC27A4, ZNF804B, DHX32, MACF1, NIPAL2, UBE2R2, PCGF6, TPD52L1, SLC25A5, TMSB10, RPS19, KPNA1, STARD13, UNK, CYFIP1, ABCC5, PCDH7, FMN1, PKM,
HDAC8, PSMD14, NR6A1, WASF2, DTNA, AGR2, GLYR1, ZNF785, SOS1, CLINT1, CAPNS1, PALLD, NSMCE2, ZSWIM6, ARHGEF12, GRB2, ALCAM, GPATCH8, ECI1, FOXK2, ASCC3, BRWD1, IGFBP4, CMIP, HDGF,
ISG15, CHD7, DIAPH1, CHEK2, GPATCH2, PHF21A, PRR11, LRMDA, RHOA, SPIRE1, TRPS1, RPL35, IRF2BPL, AP1S3, ATP5MG, CCDC88C, CAPZB, MBD5, VPS4B, ZNF124, GFRA1, LDLRAD3, RPL10A, PRKRIP1, SCAPER,
GLG1, CCT2, NXNL2, UBE4B, EEF2K, CBL, SAMD4A, RNF115, ZFAND3, RNGTT, KIAA0319L, SMIM44, CYBA, EPS15L1, DYNC1LI2, ST6GALNAC2, GSPT1, HNRNPUL1, ENAH, ZBTB5, FNDC3B, YTHDF1, TNPO3, ACOT7, PTPRG,
PRKCE, EXOSC1, WDR73, MTMR3, COQ8A, GLCCI1, VAV3, RPS17, UBE2K, PREX1, ALG8, SLC25A3, POTEF, RC3H1, HSP90AA1, SLC39A11, MEIS1, DCAF10, VAPB, AP2M1, BCAS3, ESRP1, UBR5, KIAA1671, TCF25,
RPS14, ANKLE2, SAMD11, PLEC, HOOK1, COG8, LURAP1L, ZHX3, CLDN7, WWOX, MZT2B, TMSB4X, RAB1A, EPB41, UBAP2, TEAD1, EIF3B, EEF1A2, CHD6, TRIM33, RAB21, NCOA2, LYPLA1, GTPBP4, PIAS1,
CRACDL, DCDC2, GULP1, GAPDH, SUCLG2, EIF4G2, RPL32, TMEM132A, DLG1, LMNA, GNGT1, ABCA5, RALGPS2, MYH14, COPB2, AGO2, STK38, PHACTR2, SRBD1, FXYD3, AURKA, DDX56, SCD, DSCAM, DOCK7,
NFAT5, ITGAV, CHURC1, GINM1, PPP3CA, ADGRV1, PPP4R3A, DIAPH3, PSMA7, GOLGA4, WAC, DDX6, NOS1AP, SIPA1L3, FIGN, PSMB1, CLIC1, CMTM4, TOP6BL, TLE1, GSE1, RTN3, SLC24A3, SND1, PATJ,
THBS1, MYO6, SENP6, RAD18, CEP350, UGDH, DYRK1A, MREG, THOC2, CAMKMT, RITA1, KMT2E, CUL1, GOLGA2, UBQLN1, PHLPP2, RNASE12, CBX5, PTPRJ, MACROD2, GOLGB1, SERPINA3, RPL27A, CD81, LONP2,
SREK1, SCAMP2, FANCI, CA4, FKBP4, ZNF496, ANKS1A, SASH1, RNF139, HS3ST3A1, HAPSTR1, TOP3A, KMT2A, UBC, YLPM1, XPO7, PRRC2B, KDELR2, PICALM, PACS1, PA2G4, DCAF7, CBFA2T2, QKI, NDUFV3,
BSG, TMEM65, ITPR2, TMPRSS4, NCOA3, PPM1G, OSBPL10, SEPTIN7, ATP5F1C, CSNK1A1, NDUFS4, LMBR1, ZNRF2, EPHB1, ATG7, NCOR1, TNRC18, OLA1, ACTG1, UBXN7, PPP2R2A, KIF20B, ARHGAP35, FASN, CYREN,
AMFR, RPS27A, CADPS2, NCOR2, IDH2, SRSF1, GAS2L3, SERINC1, ITPRID2, HAUS1, GNAS, FAM234A, NHSL1, RPL26, XPOT, AP1G1, PBX3, VPS13B, PCNX4, BCAS4, NRCAM, COX7C, FDPS, BTAF1, PHIP,
KCNK6, UBA1, ABHD2, APBB2, NT5C2, GMDS, NR2F2, ZNF292, MAN1A1, ATXN7L1, MYO16, RPLP2, WDFY3, HNRNPA2B1, KYNU, DEPDC1B, UBE4A, PBX1, SULF2, VPS36, SURF1, GNA12, CNKSR3, HSPB1, ATP8B1,
GPSM2, KATNBL1, LLGL2, PLCB4, MARCKS, FAM20B, TBC1D9, GNAQ, GRHL2, NIBAN2, CANT1, TCF20, DNAJC1, HID1, SQSTM1, TUBB4B, ST3GAL2, NRG3, MYO1E, VEGFB, UBE2J2, MBTD1, CLTA, RPRD1A, BMP7,
SMC3, RPL30, MLLT3, IFI6, ABCC3, TRIM37, KDM3B, MCPH1, TNIP2, MYH9, HELZ2, CENPF, LIMD1, PI4KB, GAN, APLP2, CAPRIN1, PRC1, ABCA2, LDLR, ZNF33A, TGFB2, TMEM178B, NUP214, JUP,
SLC25A24, LARGE1, CUL3, GIGYF2, MTCL2, DEPTOR, PUS7, VASP, NDUFS1, TBL1XR1, ARFGEF3, ETFA, WWP1, NALF1, FAM120A, RAD9A, ANKIB1, TUBB, KRT18, HCFC1, EEF1B2, RPS12, NOTCH2, FGF13, DLG5,
SEPHS2, STXBP4, NIPBL, IL13RA1, HMMR, CD151, JMJD1C, DAAM1, SNX13, FANCM, PRKCSH, SLC9A2, NMD3, RPL29, BCAS1, CORO1B, GON4L, TPD52, LRIF1, EXOC6B, UBR2, REEP3, ADAMTS19, KPNA2, PKN2,
NRF1, HSPH1, RFX7, DDR1, H2AC6, INVS, SMARCA2, PDE6D, ERBB4, IVD, TAX1BP1, ARID1B, RXYLT1, FOXP1, CEP15, MED13L, TAF3, NFIB, HUWE1, TMCC1, PKP4, BAMBI, ZCCHC7, CAPN7
